Organism: Homo sapiens
Source: Harmonizome dataset CMAP Signatures of Differentially Expressed Genes for Small Molecules
Set type: small molecule perturbation
Association: gene-small molecule associations by differential expression of gene following small molecule perturbation
Measurement: gene expression by microarray

Increased expression (98):
- AAGAB (alpha and gamma adaptin binding protein)
- ABI2 (abl interactor 2)
- ACAP1 (ArfGAP with coiled-coil, ankyrin repeat and PH domains 1)
- AKAP12 (A-kinase anchoring protein 12)
- AMFR (autocrine motility factor receptor)
- AP1S1 (adaptor related protein complex 1 subunit sigma 1)
- ARAP1 (ArfGAP with RhoGAP domain, ankyrin repeat and PH domain 1)
- ARHGDIA (Rho GDP dissociation inhibitor alpha)
- ARMC8 (armadillo repeat containing 8)
- ATP6V0A2 (ATPase H+ transporting V0 subunit a2)
- B3GALNT1 (beta-1,3-N-acetylgalactosaminyltransferase 1 (Globoside blood group))
- B4GALT6 (beta-1,4-galactosyltransferase 6)
- BAZ2A (bromodomain adjacent to zinc finger domain 2A)
- BRWD1 (bromodomain and WD repeat domain containing 1)
- BTF3P11 (basic transcription factor 3 pseudogene 11)
- CALD1 (caldesmon 1)
- CATSPERZ (catsper channel auxiliary subunit zeta)
- CCPG1 (cell cycle progression 1)
- CFLAR (CASP8 and FADD like apoptosis regulator)
- CHEK2 (checkpoint kinase 2)
- CNOT8 (CCR4-NOT transcription complex subunit 8)
- CPPED1 (calcineurin like phosphoesterase domain containing 1)
- DESI2 (desumoylating isopeptidase 2)
- DUSP1 (dual specificity phosphatase 1)
- EED (embryonic ectoderm development)
- EIF3A (eukaryotic translation initiation factor 3 subunit A)
- EML2 (EMAP like 2)
- FGF2 (fibroblast growth factor 2)
- FH (fumarate hydratase)
- GABARAPL1 (GABA type A receptor associated protein like 1)
- GABRB2 (gamma-aminobutyric acid type A receptor subunit beta2)
- GLI2 (GLI family zinc finger 2)
- GPR137 (G protein-coupled receptor 137)
- GSTM1 (glutathione S-transferase mu 1)
- GTF2I (general transcription factor IIi)
- GTPBP4 (GTP binding protein 4)
- HIRA (histone cell cycle regulator)
- HOXC10 (homeobox C10)
- HTR1B (5-hydroxytryptamine receptor 1B)
- ID1 (inhibitor of DNA binding 1)
- IGHD (immunoglobulin heavy constant delta)
- JADE2 (jade family PHD finger 2)
- KLF6 (KLF transcription factor 6)
- LAMA2 (laminin subunit alpha 2)
- LARP4B (La ribonucleoprotein 4B)
- LOC647070
- LYRM2 (LYR motif containing 2)
- MEAK7 (MTOR associated protein MEAK7)
- MET (MET proto-oncogene, receptor tyrosine kinase)
- MGC12488
- MKLN1 (muskelin 1)
- MT1HL1 (metallothionein 1H like 1)
- MT1X (metallothionein 1X)
- MTCL2 (microtubule crosslinking factor 2)
- MYL6 (myosin light chain 6)
- MYO1E (myosin IE)
- NAV2 (neuron navigator 2)
- NCOR1 (nuclear receptor corepressor 1)
- NEBL (nebulette)
- NF1 (neurofibromin 1)
- NNMT (nicotinamide N-methyltransferase)
- NPY6RP (neuropeptide Y receptor Y6, pseudogene)
- ORAI2 (ORAI calcium release-activated calcium modulator 2)
- OSMR (oncostatin M receptor)
- PARVA (parvin alpha)
- PEX10 (peroxisomal biogenesis factor 10)
- PFDN6 (prefoldin subunit 6)
- PHKG2 (phosphorylase kinase catalytic subunit gamma 2)
- PIP5K1A (phosphatidylinositol-4-phosphate 5-kinase type 1 alpha)
- PLAT (plasminogen activator, tissue type)
- PMS2P3 (PMS1 homolog 2, mismatch repair system component pseudogene 3)
- PTGES (prostaglandin E synthase)
- PTK6 (protein tyrosine kinase 6)
- PTPRF (protein tyrosine phosphatase receptor type F)
- PTPRR (protein tyrosine phosphatase receptor type R)
- RAD23B (RAD23 nucleotide excision repair protein B)
- RAPGEF5 (Rap guanine nucleotide exchange factor 5)
- RGS10 (regulator of G protein signaling 10)
- SCNN1A (sodium channel epithelial 1 subunit alpha)
- SEMA4G (semaphorin 4G)
- SLC17A5 (solute carrier family 17 member 5)
- SLC67A1 (solute carrier family 67 member 1)
- SMC1A (structural maintenance of chromosomes 1A)
- SNAI2 (snail family transcriptional repressor 2)
- SOS2 (SOS Ras/Rho guanine nucleotide exchange factor 2)
- STX2 (syntaxin 2)
- SYT17 (synaptotagmin 17)
- TBC1D30 (TBC1 domain family member 30)
- TMEM53 (transmembrane protein 53)
- TNIK (TRAF2 and NCK interacting kinase)
- TPP2 (tripeptidyl peptidase 2)
- TRIM2 (tripartite motif containing 2)
- TTLL5 (tubulin tyrosine ligase like 5)
- TUBGCP2 (tubulin gamma complex component 2)
- YY1 (YY1 transcription factor)
- ZNF571 (zinc finger protein 571)
- ZNF606 (zinc finger protein 606)
- ZNF79 (zinc finger protein 79)

Decreased expression (99):
- AK5 (adenylate kinase 5)
- ALG12 (ALG12 alpha-1,6-mannosyltransferase)
- ANKZF1 (ankyrin repeat and zinc finger peptidyl tRNA hydrolase 1)
- ANXA10 (annexin A10)
- ARHGEF10L (Rho guanine nucleotide exchange factor 10 like)
- ARHGEF5 (Rho guanine nucleotide exchange factor 5)
- ARID3B (AT-rich interaction domain 3B)
- ASB7 (ankyrin repeat and SOCS box containing 7)
- ATP13A2 (ATPase cation transporting 13A2)
- AXIN1 (axin 1)
- BCL9 (BCL9 transcription coactivator)
- BOLA1 (bolA family member 1)
- CASZ1 (castor zinc finger 1)
- CCNT1 (cyclin T1)
- CDIP1 (cell death inducing p53 target 1)
- CHST11 (carbohydrate sulfotransferase 11)
- CISH (cytokine inducible SH2 containing protein)
- CLCN5 (Cl-/H+ antiporter 5)
- CLDN15 (claudin 15)
- CLEC4E (C-type lectin domain family 4 member E)
- CPSF7 (cleavage and polyadenylation specific factor 7)
- CRABP2 (cellular retinoic acid binding protein 2)
- CYP17A1 (cytochrome P450 family 17 subfamily A member 1)
- DGCR11 (DiGeorge syndrome critical region gene 11)
- DHX8 (DEAH-box helicase 8)
- DSPP (dentin sialophosphoprotein)
- ENTPD5 (ectonucleoside triphosphate diphosphohydrolase 5)
- ERN2 (endoplasmic reticulum to nucleus signaling 2)
- EVPL (envoplakin)
- FAAP100 (FA core complex associated protein 100)
- FBRS (fibrosin)
- FUT1 (fucosyltransferase 1 (H blood group))
- FZD4 (frizzled class receptor 4)
- FZD8 (frizzled class receptor 8)
- GABPA (GA binding protein transcription factor subunit alpha)
- GBF1 (golgi brefeldin A resistant guanine nucleotide exchange factor 1)
- H1-6 (H1.6 linker histone, cluster member)
- HIVEP3 (HIVEP zinc finger 3)
- HMBOX1 (homeobox containing 1)
- IL1RAPL2 (interleukin 1 receptor accessory protein like 2)
- IL6 (interleukin 6)
- IL7 (interleukin 7)
- INCENP (inner centromere protein)
- KCNMB4 (potassium calcium-activated channel subfamily M regulatory beta subunit 4)
- KRT15 (keratin 15)
- KRT31 (keratin 31)
- KRT33A (keratin 33A)
- LINC00597 (long independently transcribed non-coding RNA 597)
- LOC202181
- LRRK1 (leucine rich repeat kinase 1)
- MAD1L1 (mitotic arrest deficient 1 like 1)
- MAP4K2 (mitogen-activated protein kinase kinase kinase kinase 2)
- MECR (mitochondrial trans-2-enoyl-CoA reductase)
- MICALL2 (MICAL like 2)
- MLYCD (malonyl-CoA decarboxylase)
- MOB3B (MOB kinase activator 3B)
- MXRA8 (matrix remodeling associated 8)
- MYO1D (myosin ID)
- MYOZ3 (myozenin 3)
- NPY1R (neuropeptide Y receptor Y1)
- NUP62CL (nucleoporin 62 C-terminal like)
- PAQR6 (progestin and adipoQ receptor family member 6)
- PIM2 (Pim-2 proto-oncogene, serine/threonine kinase)
- PRB3 (proline rich protein BstNI subfamily 3)
- PSMB8 (proteasome 20S subunit beta 8)
- PTCD2 (pentatricopeptide repeat domain 2)
- PTDSS2 (phosphatidylserine synthase 2)
- RAB27B (RAB27B, member RAS oncogene family)
- RCBTB2 (RCC1 and BTB domain containing protein 2)
- RIN1 (Ras and Rab interactor 1)
- RNF19A (ring finger protein 19A, RBR E3 ubiquitin protein ligase)
- RNF31 (ring finger protein 31)
- RNF39 (ring finger protein 39)
- RNPEPL1 (arginyl aminopeptidase like 1)
- SCGB2A2 (secretoglobin family 2A member 2)
- SCN1B (sodium voltage-gated channel beta subunit 1)
- SLC37A1 (solute carrier family 37 member 1)
- SOBP (sine oculis binding protein homolog)
- SPATA1 (spermatogenesis associated 1)
- SPSB1 (splA/ryanodine receptor domain and SOCS box containing 1)
- TAF15 (TATA-box binding protein associated factor 15)
- TCF7L1 (transcription factor 7 like 1)
- TCTN2 (tectonic family member 2)
- TERF2IP (TERF2 interacting protein)
- TMEM8B (transmembrane protein 8B)
- TPCN1 (two pore segment channel 1)
- TPRA1 (transmembrane protein adipocyte associated 1)
- TRABD (TraB domain containing)
- TRPM4 (transient receptor potential cation channel subfamily M member 4)
- TRPV1 (transient receptor potential cation channel subfamily V member 1)
- TSPAN8 (tetraspanin 8)
- URM1 (ubiquitin related modifier 1)
- VPS33A (VPS33A core subunit of CORVET and HOPS complexes)
- XAB2 (XPA binding protein 2)
- ZFHX3 (zinc finger homeobox 3)
- ZNF254 (zinc finger protein 254)
- ZNF528 (zinc finger protein 528)
- ZNF675 (zinc finger protein 675)
- ZNHIT2 (zinc finger HIT-type containing 2)

Gene set: triamcinolone-5835
